Gene set: CPC019 MCF7 6H-BRD-K38340366-10.0
Species: Homo sapiens
Database: Enrichr library LINCS L1000 Chem Pert
Set type: genes differentially expressed after treatment with a drug or compound
Resource: https://clue.io/

Up-regulated or higher (70):
AASS, ABCF2, ADCYAP1, AGTR2, ALDH3A2, ALG12, ANXA11, APBA1, APOC4, ARHGAP35, BCL7C, BRD3OS, BTF3P11, CASP10, CCND2, CDC45, CDC5L, CFH, CORIN, CTNNA1, CYP2E1, CYP51A1, DCAF11, DDX31, DECR2,
DENND5B, DGAT1, DHRS9, DKK3, DNAJC24, DTNB, EI24, EIF3M, ERVMER34-1, H2BC4, HDC, HEXIM1, HOMER2, IDH3A, IFT122, IGHM, IQCH, ITGB4, LIMCH1, LINC00652, MARS1, NALF2, NPRL3, NR2E3, NTRK2,
ODR4, OGFOD2, P2RY2, P4HA2, PAH, PNP, POU3F2, PRDM5, PRPH, PTPN6, PVR, RAD50, RBCK1, REX1BD, RPAP1, TAF1A, TALDO1, TANC2, TCP11L1, WASHC3

Down-regulated or lower (50):
- ABHD4 (abhydrolase domain containing 4, N-acyl phospholipase B)
- ACO2 (aconitase 2)
- ACSBG1 (acyl-CoA synthetase bubblegum family member 1)
- ADI1 (acireductone dioxygenase 1)
- AKR1C1 (aldo-keto reductase family 1 member C1)
- APEH (acylaminoacyl-peptide hydrolase)
- APP (amyloid beta precursor protein)
- ARNT2 (aryl hydrocarbon receptor nuclear translocator 2)
- ASIC2 (acid sensing ion channel subunit 2)
- BLK (BLK proto-oncogene, Src family tyrosine kinase)
- CALM1 (calmodulin 1)
- CCDC33 (coiled-coil domain containing 33)
- CCDC40 (coiled-coil domain 40 molecular ruler complex subunit)
- CD6 (CD6 molecule)
- CDKN1C (cyclin dependent kinase inhibitor 1C)
- CGGBP1 (CGG triplet repeat binding protein 1)
- CHKB (choline kinase beta)
- CMKLR1 (chemerin chemokine-like receptor 1)
- CPSF7 (cleavage and polyadenylation specific factor 7)
- CRHR2 (corticotropin releasing hormone receptor 2)
- CXCL9 (C-X-C motif chemokine ligand 9)
- CYP1B1 (cytochrome P450 family 1 subfamily B member 1)
- DCP1A (decapping mRNA 1A)
- DCPS (decapping enzyme, scavenger)
- DPY19L2P2 (DPY19L2 pseudogene 2)
- DR1 (down-regulator of transcription 1)
- EGR4 (early growth response 4)
- EID1 (EP300 interacting inhibitor of differentiation 1)
- ERAP1 (endoplasmic reticulum aminopeptidase 1)
- ESRRA (estrogen related receptor alpha)
- FGFR3 (fibroblast growth factor receptor 3)
- GARRE1 (granule associated Rac and RHOG effector 1)
- GYS1 (glycogen synthase 1)
- H3C11 (H3 clustered histone 11)
- HADHA (hydroxyacyl-CoA dehydrogenase trifunctional multienzyme complex subunit alpha)
- IL13RA1 (interleukin 13 receptor subunit alpha 1)
- KLHDC8A (kelch domain containing 8A)
- MAMLD1 (mastermind like domain containing 1)
- NPY (neuropeptide Y)
- PGM5 (phosphoglucomutase 5)
- RBKS (ribokinase)
- RPIA (ribose 5-phosphate isomerase A)
- RRN3 (RNA polymerase I transcription factor RRN3)
- SYNE2 (spectrin repeat containing nuclear envelope protein 2)
- TIAM1 (TIAM Rac1 associated GEF 1)
- TMCO1 (transmembrane and coiled-coil domains 1)
- TSPAN3 (tetraspanin 3)
- VPS28 (VPS28 subunit of ESCRT-I)
- ZNF787 (zinc finger protein 787)
- ZNHIT3 (zinc finger HIT-type containing 3)
